Organism: Homo sapiens
Source: Enrichr library L1000 Kinase and GPCR Perturbations
Set type: genes differentially expressed after knockdown, knockout, mutation or overexpression of the named gene
Resource: https://clue.io/

Up-regulated or higher (300):
RPGR, KCNMA1, EPB41L4A, GAN, CHST5, BTN2A2, LLGL1, CCDC40, PPP1R9A, MTUS2, TTTY2, USP2, INTS3, KERA, FEZF2, ZNF460, TMEM144, QPCTL, UBIAD1, TMEM94, HLCS, OGG1, NYX, PPP2R1A, MIR9-1HG,
ADPRH, E2F2, PRKCA, PDIA2, MRPS7, CDK12, PDCD5, METTL25B, GRIA3, FCGR1A, DDX31, COL4A1, TIGD6, SNAPC3, FTSJ3, MCTP2, OMG, KIR3DX1, KRT83, VPS72, PSORS1C1, ADGRB2, P2RY4, MNMIP1, RBFA,
PAX4, ZNF749, CCDC82, CD5, ZBTB7B, HSPA6, TAPT1, DCAF7, KIAA0319L, RPGRIP1, TF, SLC10A2, HSPA12A, ERBB4, STAP2, SCD, TAAR5, TESPA1, ZBBX, PSG11, CPVL, LIAS, SYDE1, IKZF1, ULBP1,
MGST2, ADAMTS8, TM9SF2, NAALAD2, KDM6B, KCNB2, EXOSC1, COQ4, TPGS2, ESR2, PNO1, GADD45G, FOXRED2, RAB23, BAP1, SCAND2P, MTNR1B, ELL2, LGALS13, NAT8B, TLR4, FOXI1, ASCL3, KIAA0753, POLR2L,
RPL7, PDHA2, LMO4, NCR2, PRMT2, TACR3, RNF17, LSM4, SERPINA3, CMKLR1, FOXP3, CFAP43, THRA, GGT1, TUT7, CYB561, EGR2, SERPINC1, DHCR7, SLC19A4P, TSNAXIP1, MAP2K5, PCDHB17P, IBSP, H2AC25,
CRHR2, YIPF4, HLA-F-AS1, MAPKAPK5-AS1, RPL28, ADGRE2, CAMK4, CLCN5, GJC2, RBM25, PCBD1, CBL, SALL2, KCNJ13, ST3GAL5, SCLY, HSF4, ADCY1, RSRC2, AIRE, STK24, CYP1A1, TERF1, PROP1, C22orf31,
TREX2, GABRR1, WNT8B, DGKI, RPP25, DUX4L8, RDH8, RAD51, HLA-DRB4, ZNF638, GSK3A, CRYBG2, IFNA21, GPR75, COLEC10, CEACAM3, IRGC, WFS1, KCNMB4, MAP3K13, DRC11, TULP2, GGT5, CDKL5, CD22,
CPT2, PPM1B, EFHC2, ARR3, HIP1, PCDHGA1, LAMB3, IPPK, ADRA1A, CHRNA5, LCN1, CD68, SEC23A, HCRTR1, CREB5, BNC1, IGHG1, RPS6KA6, SGSM2, SLC5A4, SOX11, CHML, EPS8L2, ZC3H7B, CDON,
MNAT1, FLJ11710, BICD1, ITGB4, TJP1, SAT1, ZNF835, GPRASP3, GRB10, MAP9, COPE, USP9Y, WDR55, DRC3, PDE7B, IL3, ABCB8, H4C4, ZNRF4, ATP4B, SLC25A20, KCNJ4, PHF20, RBMX2, OR2B6,
GPER1, PRDM5, FAM53C, GABRQ, ATP5F1D, TLR8, GRK2, ANKRD10, TWNK, FLJ20712, CDH16, UBR7, LOC730227, DHDDS, SLC25A3, SPATA6L, GALR1, ZMYND10, ENTPD6, PTCD2, POM121L2, PRODH, CTSE, CACNG5, GPATCH8,
KLK2, GJA9, GUCY1B2, TEX11, LRRC19, RRP12, ARHGAP1, COL19A1, ALPI, NEK11, MILR1, SMG7-AS1, SNX1, SHC1, EPHA3, CBLC, MTMR7, PRR34, CHD1, NOS1, TRIM46, PDE6G, ATXN8OS, TPD52L2, EVL,
ANKZF1, ADH1A, DRG2, MKLN1, GCC1, FBXO22, PCID2, CALCOCO2, PIN1P1, EIF2B4, PLS1, FGF16, INE1, GPR85, EPM2A, CYTH3, HLA-DOA, GJB3, NDST3, TTTY15, DNAJA4, CDH7, B3GALT1, ALG12, CD3G

Down-regulated or lower (300):
TCL6, ZNF154, PCDHB1, GTF2E2, ILRUN, ZFPM2, LSAMP, CNTLN, HMGXB4, BCCIP, CEP41, ARFIP2, TTC1, CCDC25, PIGF, CCP110, BLCAP, BICRAL, BEST2, PLEKHH3, SS18L1, BTBD2, RBPJL, CABP5, EPB42,
RUNX3, PISD, ADAMTS5, KLK13, PCDHB3, ZNF839, FPGS, ZMYM4, SMC3, TKTL1, SMARCE1, DCTN1, KPLCE, CCNB1, SNAP91, MEFV, MIF, PKD1, RPS10, TFDP1, NACA, CEP164, ZNF200, SF3A3, GMEB1,
LARP7, FTL, SLN, TNK2, ZNF518A, BTNL2, KCNAB3, DCTPP1, C8A, TMCO6, MATN3, PFDN1, PHKG1, CLDN5, BIRC5, KLHL1, TRBV10-2, ZNF185, WDR70, BSCL2, TGFBRAP1, DOP1A, BMP4, ELAC1, N4BP2L1,
MTERF1, TLE2, UVRAG, SS18, ERN1, BFSP2, RBM17, PRRG3, FILIP1L, CYP2A7P1, MIP, DKFZP547G183, ERF, ZNF771, LTB4R, QTGAL, BTN3A1, ATP8B3, PDE6A, TAOK2, LOC646934, TUBGCP5, SMARCD1, RPP30, CYP2E1,
AP4M1, ABCB4, NUP88, MGA, RNF31, AGTR2, SMG8, SCTR, GTF2IRD1, BHMT, RPL9, CCT6B, SLC24A1, SEC63, POM121, RPS4X, SRP72, C2orf42, HARS1, RAPGEFL1, ROS1, ART4, XPO6, CBARP, RFNG,
RPS13, C5, RPS27, HMGCS1, MAGOH2P, SCYL3, GPR15, CELF1, INCENP, HPR, TMEM259, NAT2, TIMELESS, PRDM16, RNMT, NSDHL, API5, RBM12B, ADRB3, ITGB8, SZT2, TREML2, GRM1, MASP2, UBC,
NEUROG1, ZBTB17, GNMT, ELK4, GSN-AS1, GBE1, TMEM39A, ENOPH1, TTK, SCN11A, IFNB1, DDX28, DIP2C, EMC6, GPR20, TOX, SFRP5, CPSF1, GSPT1, ESRRG, RPL34, TPSB2, ALDOA, MARCHF3, OTOF,
SRP9, TMEM50A, RAB3GAP2, COL13A1, MAPK4, RXRB, BET1, RPL7A, SLC25A37, ADAM11, CDK13, HECTD4, RNF146, TOGARAM1, RMND5A, SLC25A17, CXCR5, IFNA6, SLC26A10P, ARHGAP6, BRIP1, KLHDC10, SCCPDH, ZSCAN32, MAPK8,
NBR2, NEU3, CD2BP2, NTN3, BUB1, CCT8L2, DLD, DNAJC13, KDM1A, FXN, TPSAB1, ATXN7L1, PON1, SENP5, RPL27, IKZF2, PROSER1, TREH, DSTYK, COA1, SHANK1, LIMK2, HIC1, ZC2HC1A, EZH2,
PPT2, ALMS1, TRGV5, CDC20, ACBD4, DKFZP586I1420, PLD3, CNTFR, H3C3, HGFAC, EPOR, SIRT4, NTN1, CSRP1, SEC22A, EPN1, CYP51A1, STEAP3, HMG20B, SUPT20H, ZNF669, AP1S2, KRT85, GRSF1, HACD3,
APBB3, SAXO6, ZNF79, PICALM, KCNH4, MICU2, TMEM8B, STRN, CD36, PPIP5K2, KRABD4, IMPG2, PCBP3, PCDHA5, TROAP, FOLH1, BCL2, BRAP, RPS20, TRAFD1, DCLRE1B, HDAC6, SDF4, GPR161, PRX,
LBR, PSTPIP2, KRT4, SPTBN2, SH3GLB1, XCL1, RNPS1, CGGBP1, MAST2, ADAMTS2, GOLGA6A, PPIP5K1, GPRIN2, EEIG1, H2AC15, SENP3, ID2B, NUP160, KLK15, MYOM2, ZNF267, APPBP2, RPL35A, LOC400084, RPS24

Gene list: CDK10 knockdown 96h HT29
